Organism: Homo sapiens
Source: Harmonizome dataset LINCS L1000 CMAP Chemical Perturbation Consensus Signatures
Set type: small molecule perturbation
Association: gene-small molecule associations by differential expression of gene following small molecule perturbation
Measurement: gene expression by L1000 assay

Increased expression (383):
EFCC1, EXT1, YTHDC2, FANCE, CAMK1G, CST5, ATG3, ACVRL1, PPIP5K2, TNFRSF8, IFNA1, TAF2, DPPA4, GRM7, GPC5, CDH8, OR2C1, SH3TC2, ADAM23, SMR3A, HS3ST3B1, ASCC3, NOX3, SRY, ZBTB24,
PRR15L, CLDN11, PLXNB3, TBC1D29P, H2BC17, NPBWR2, APOBR, STK10, PSIP1, CYP11A1, KCNJ10, RPUSD2, PAX1, ROBO4, MLLT1, SLC4A10, SLC13A4, PRPF3, LMNB1, OR11A1, FBXW2, ATRNL1, DUSP21, SPO11, ESRRB,
MAPK8IP1, SCN8A, TNP2, TERF1, FFAR2, POU3F3, GDF10, SLC8A1, CALB1, NEUROG3, SSTR1, OR2J3, ZNF682, ATXN3L, LRRC8D, ASCL2, FXYD7, CSE1L, GPR15, TSSK2, ZYX, FGF4, GDF3, GSC2, ATP8A2,
CCNA1, DCTD, FBXO24, ABO, TEX12, KIF11, INSL3, VENTXP1, PAX4, SSTR3, NDST1, SCN7A, PTH2R, TUG1, H3-4, JPH2, RLBP1, TNNI3K, KRT81, IL17B, LY6E, STXBP5L, PRKAR1A, CNOT6, ZNF391,
NPPC, PITPNM3, GABRA5, KCNA1, ABCE1, HSD17B1, UBE2D2, ZNF613, MTX2, RARS1, TAS2R3, CPNE6, PDHA2, UFM1, PSMD5, LRTM1, CBX2, GABRR1, TES, GADD45A, MRPL41, OR10H2, DOT1L, GIPR, ZNF81,
XCR1, ALLC, VIPR1, LDOC1, GS1-600G8.3, CCNE1, PPP2CA, OR1E1, VENTX, EXTL1, UXS1, PCDH1, CETN3, NEUROG2, FOXL2, HNRNPH3, MYDGF, FOXD2, CLSPN, LHCGR, FBXL7, DLGAP2, NOAZFP, SLC35A5, CACNG4,
H2BC11, TRIM14, HSD3B1, NTNG1, ZNF780B, NOL8, CCDC47, PEX5L, NECTIN1, ZNF550, SEPTIN2, PPP1R17, CHRNA4, NR5A1, DHODH, CNKSR2, OCM2, UBTF, MEST, ADAM11, SCARB1, LGALS14, WWC1, KCNK13, LYZL6,
ASB4, HIC1, PRKACA, TEAD4, CALCB, ADGRB2, ZNF549, GABRA2, TLR8, SKIC3, LINC00588, SLC24A2, EFNA2, TMPO, BCAT1, DAGLA, DUS2, PHF24, ZNF544, CHRM3, GFRA3, CYP2U1, TXNL4B, GABBR2, HOXB1,
SERBP1, IFNA8, GNRH2, KANSL3, SOX18, RORB, WNT7A, FBXO38, COL19A1, LPO, LDHAL6B, GEMIN4, MTSS2, CHRNB4, LSP1, CRHR2, HTR3B, INSL6, HNRNPAB, TSHZ2, LINC03124, AVPR2, KISS1, SH3BP4, LGALS13,
TREX2, POM121L2, LTB4R, CLCA3P, CHRNB3, ISOC1, LENEP, PDHX, BMP3, GRID2, WNT3, CELSR3, ADGRE1, FRMPD1, FCN2, KPNA2, PTGER1, DKK2, FDXR, TMEM143, DOCK6, CDC14A, VHL, GAS8-AS1, OR1G1,
FUT1, ETV4, MTMR7, FBXW11, CTPS1, UTF1, TEX28, CRYGC, ARFGEF1, DDX19A, RTN2, CPLANE2, CKAP5, IPO8, HTR1A, OR2J2, C6orf15, RBMY2FP, UPB1, SNCG, THRB, NCDN, RFPL1, GDAP1, EMD,
TACR1, SPATA31F2P, HOXD1, PDE12, CCNJL, TRA2B, DNA2, GRPR, ATP8B3, MLN, H4C7, NAT8B, CHRM4, HACD2, PRDM14, GP9, PRODH, DISC1, MC5R, CAMK4, EIF2B3, SEMA7A, CST2, LHX2, GLOD4,
SLC26A6, GPR25, KCNJ1, MRM2, DUSP14, WWC3, PKD2L2, ADGRV1, ECPAS, RNF32, ELOA2, RANBP17, SUPT16H, ZNF268, ADGRA2, A4GNT, BRME1, INTS7, SLC25A42, QTRT2, SH2D3A, GJA5, HTR1B, MYH4, SLC9A3,
TAS2R13, TMOD2, PDPR, ST8SIA5, USP10, AUNIP, SLC10A2, SECISBP2, FOXH1, MPZ, PCDHA3, UNC93A, ACTL7A, RAB9BP1, TRPM1, PRDM5, ARTN, MYH15, NRBP1, PCDHGC3, KIRREL1, SLC7A4, ANK3, API5, MRM1,
ABCA3, CRHBP, LRRC3, GPR176, SPMAP2, POLR3G, GPR22, OR3A1, GCM2, PPDPF, TMA16, USP9Y, SRSF7, KNL1, SPTBN5, GRIK3, BPESC1, CDH5, HDAC9, OPN1SW, IL12RB1, MTERF4, ADAM29, ZNF674, OMP,
MAT2A, FOXB1, PTTG2, SKA1, TNPO1, APOBEC3A, MRPL24, LILRA1

Decreased expression (175):
IQCK, KLF9, NFKBIA, CCL17, SPP1, RAB13, ZBTB43, LDAF1, SLA, BBOF1, RRAGD, PLTP, MCF2L, SOD2, NMB, MMP9, MAP3K8, DIP2C, ANXA11, ALOX5AP, CISH, MAN2B1, TCEAL9, ACVR2B, ZNF91,
C3AR1, CSF1, RAB31, MARCHF2, MAN1A1, COPZ2, CRYAB, MANF, MMP13, MTERF1, MXI1, SALL1, ZNF124, MSX1, CTSK, TRIM13, CPD, WDR19, INTS3, TMEM45A, BCL2L11, JAG1, GALNT1, CAMP, NPC2,
ADCY8, GLUL, ZNF253, F13A1, TCN1, RPL23A, WFDC8, CPE, ATP7A, NT5C2, LINC00339, LMBRD1, FZD1, TMBIM1, PHYH, ALOX5, PNRC1, STX7, RPL34, ZBTB16, HECTD4, ZNF430, DRC9, USP20, ACSM5,
ZNF423, RABGAP1L, ZC2HC1C, TNFAIP6, SCGN, SPA17, WBP1L, THBD, NPRL2, GSTO1, GRAMD4, LY96, PKIG, INSR, SIK2, RAP2A, TNFAIP3, ALPK3, NCOA3, NEK11, LTF, METTL2B, KLHL27, BBX, TMEM243,
MITF, BRAF, ALOX15, SPATA7, SLC37A1, HAMP, LDLRAD4, KLHL21, CROT, CD84, TEAD1, PDIA4, NFAT5, SULT1A2, PROS1, MS4A5, RHCE, PDP1, LYN, GALNT12, TENT5A, SATB1, PLBD1, LYRM1, SYF2,
CYBB, BLNK, PHLPP1, SNCAIP, NME5, UBL3, SOD1, UBE4B, ZBTB35, COXFA4L2, RPL32, COX11, SULT1A1, MMP1, H6PD, ABRAXAS2, TMEM260, CEP43, MAGEH1, ZNF117, S100P, CEP104, PINK1, MR1, NFIL3,
SIGLEC15, PIK3R1, EGLN1, RPS21, ISG20, UGDH, BEX1, WDFY3, ZNF292, ECHDC3, SLC17A5, DYNC2LI1, RUBCNL, NUDT4, LEF1, DNAJC1, KANSL1L, PDZD8, NPC1, AGT, ZNF277, CAPN1, SLC16A4, ZNF43, RNFT2

Gene list: BRD-K57650037
